Gene set: SBI-0640756_KATO III
Species: Homo sapiens
Database: Harmonizome dataset Tahoe Therapeutics Tahoe 100M Perturbation Atlas
Description: SBI-0640756 perturbation in KATO III cell line (Tahoe Therapeutics)
Set type: drug perturbation
Association: gene-drug perturbation associations by differential expression of gene following drug perturbation
Measurement: gene expression by RNA-seq

Increased expression (100):
- LOC102724023 (glutamine amidotransferase class 1 domain containing 3B)
- RPL4 (ribosomal protein L4)
- RPS3 (ribosomal protein S3)
- PPP1R15A (protein phosphatase 1 regulatory subunit 15A)
- RPS12 (ribosomal protein S12)
- EIF1 (eukaryotic translation initiation factor 1)
- INTS6 (integrator complex subunit 6)
- GOLGB1 (golgin B1)
- ATF5 (activating transcription factor 5)
- SRRM2 (serine/arginine repetitive matrix 2)
- HKDC1 (hexokinase domain containing 1)
- SQSTM1 (sequestosome 1)
- GULP1 (GULP PTB domain containing engulfment adaptor 1)
- ATF4 (activating transcription factor 4)
- EXT1 (exostosin glycosyltransferase 1)
- AKAP9 (A-kinase anchoring protein 9)
- NFE2L1 (NFE2 like bZIP transcription factor 1)
- RPL13A (ribosomal protein L13a)
- RPL37A (ribosomal protein L37a)
- NUPR1 (nuclear protein 1, transcriptional regulator)
- RABGEF1 (RAB guanine nucleotide exchange factor 1)
- FTL (ferritin light chain)
- TLN1 (talin 1)
- ENO2 (enolase 2)
- HDAC9 (histone deacetylase 9)
- RPS15A (ribosomal protein S15a)
- HLA-B (major histocompatibility complex, class I, B)
- WSB1 (WD repeat and SOCS box containing 1)
- PTMA (prothymosin alpha)
- KLHL29 (kelch like family member 29)
- RPL26 (ribosomal protein L26)
- KDM3A (lysine demethylase 3A)
- HLA-A (major histocompatibility complex, class I, A)
- PPFIA1 (PPFI scaffold protein A1)
- PRRC2C (proline rich coiled-coil 2C)
- DDIT4 (DNA damage inducible transcript 4)
- GOLGA4 (golgin A4)
- S100P (S100 calcium binding protein P)
- SLCO1B3-SLCO1B7 (SLCO1B3-SLCO1B7 readthrough)
- TAC4 (tachykinin precursor 4)
- EIF2S2 (eukaryotic translation initiation factor 2 subunit beta)
- AKAP12 (A-kinase anchoring protein 12)
- BUD31 (BUD31 spliceosome associated protein)
- SLC38A2 (solute carrier family 38 member 2)
- RPS17 (ribosomal protein S17)
- GOSR2 (golgi SNAP receptor complex member 2)
- CDC5L (cell division cycle 5 like)
- CALM2 (calmodulin 2)
- BCAS3 (BCAS3 microtubule associated cell migration factor)
- SEMA4A (semaphorin 4A)
- LRRTM4 (leucine rich repeat transmembrane neuronal 4)
- SLFN5 (schlafen family member 5)
- RPL9 (ribosomal protein L9)
- TTC3 (tetratricopeptide repeat domain 3)
- FTH1 (ferritin heavy chain 1)
- RBBP6 (RB binding protein 6, ubiquitin ligase)
- FAAH2 (fatty acid amide hydrolase 2)
- LURAP1L (leucine rich adaptor protein 1 like)
- DSPP (dentin sialophosphoprotein)
- CLIP1 (CAP-Gly domain containing linker protein 1)
- GNL2 (G protein nucleolar 2)
- LCN2 (lipocalin 2)
- ZBTB20 (zinc finger and BTB domain containing 20)
- HGS (hepatocyte growth factor-regulated tyrosine kinase substrate)
- PNRC1 (proline rich nuclear receptor coactivator 1)
- BOD1L1 (biorientation of chromosomes in cell division 1 like 1)
- GOLGA3 (golgin A3)
- ERN1 (endoplasmic reticulum to nucleus signaling 1)
- RPL12 (ribosomal protein L12)
- CHAC1 (ChaC glutathione specific gamma-glutamylcyclotransferase 1)
- SUPT6H (SPT6 homolog, histone chaperone and transcription elongation factor)
- RPL14 (ribosomal protein L14)
- ZC3H13 (zinc finger CCCH-type containing 13)
- YARS1 (tyrosyl-tRNA synthetase 1)
- ATXN2L (ataxin 2 like)
- SPTBN1 (spectrin beta, non-erythrocytic 1)
- KCNIP4 (potassium voltage-gated channel interacting protein 4)
- RSL1D1 (ribosomal L1 domain containing 1)
- FUS (FUS DNA/RNA binding protein)
- MMP24OS (MMP24 opposite strand)
- DDIT3 (DNA damage inducible transcript 3)
- PRRC2A (proline rich coiled-coil 2A)
- RPS18 (ribosomal protein S18)
- POU2F2 (POU class 2 homeobox 2)
- NAP1L1 (nucleosome assembly protein 1 like 1)
- GLIS3 (GLIS family zinc finger 3)
- PRPF6 (pre-mRNA processing factor 6)
- ATM (ATM serine/threonine kinase)
- EIF4H (eukaryotic translation initiation factor 4H)
- LARP1B (La ribonucleoprotein 1B)
- SENP5 (SUMO specific peptidase 5)
- UBAP2 (ubiquitin associated protein 2)
- KDM5C (lysine demethylase 5C)
- TCP11L2 (t-complex 11 like 2)
- GOLGA8A (golgin A8 family member A)
- RPS2 (ribosomal protein S2)
- OGA (O-GlcNAcase)
- RPL31 (ribosomal protein L31)
- FZR1 (fizzy and cell division cycle 20 related 1)
- UBE2O (ubiquitin conjugating enzyme E2 O)

Decreased expression (100):
NPSR1 GAPDH GMDS FGFR2 MAML2 CEACAM5 CTNNB1 GPRC5A POTEF PDIA3 EMP1 CEMIP CEACAM6 S100A6 HSD17B12 KRT18 S100A10 ITGA6 FLNB ANXA2 KRT8 HSP90B1 YWHAZ TMEM123 TNIK
EHBP1 TMSB10 ACTN4 FAT1 CDK6 PDIA6 AGR2 EZR EEPD1 MBNL2 SCD ASPH HMGCS1 KRT19 PABPC1 ADAM9 BCL2L1 PGK1 ATP1B1 CD46 LYZ FNDC3B INSIG1 LPP HNRNPA2B1
AHNAK ARHGAP32 FGD4 UBE2H PPDPF ASAP2 PCBP2 ATF7IP2 IMMP2L PRKCA PDIA4 AGR3 SAMD12 TPT1 TBL1XR1 CALR MUC17 ERO1A COBL ITGA2 SPINT2 DEK PPARG DSTN SLC2A1
PERP RAB1A P4HA1 TUBA1B KRT7 DSG2 ADAM10 ABCC3 ACSL3 ABHD2 PHLDA1 EPB41L1 CLDN7 WWC1 PPIB HMGA1 TXNIP KLK10 ITGB4 MBNL1 ARHGEF12 ZNF292 UBASH3B DOCK5 TMBIM6
